# BRD-K20755323_-666_CORL23_6.0_h_40.0_um

Organism: Homo sapiens
Source: Harmonizome dataset LINCS L1000 CMAP Signatures of Differentially Expressed Genes for Small Molecules
Set type: small molecule perturbation
Association: gene-small molecule associations by differential expression of gene following small molecule perturbation
Measurement: gene expression by L1000 assay

Increased expression (84):
1060P11.3, AARS1, ABCC3, ADM, AKR1B10, AKR1C3, ALDH3A1, ARHGAP29, ASNS, ATP2A3, ATP2B1, AZGP1, BAG3, BLVRB, CA2, CHI3L1, CIAO3, CLDN10, COL2A1, COL6A2, CTSL, CXCL8, DDIT3, DDIT4, DDX3Y,
DNAJB4, EPHX1, ERBB2, FGFR1, FLNA, FTH1, GAB2, GADD45A, GCLM, GCNT3, GSDMB, HEPH, HERPUD1, HIRA, HMOX1, HPGD, HSPA1A, HSPA6, HTATIP2, IER5, JUN, KBTBD11, KDM5D, LMO4, LTBP3,
LXN, MAOA, ME1, MGLL, MLLT11, MME, MS4A1, MT1M, MUC4, MUC5B, NEAT1, NQO1, NRCAM, PAPSS2, PDGFRA, PDZK1IP1, PIR, PKIG, PLAC8, PLIN2, PLPP3, POU2AF1, PRKCB, PRUNE2, RABEP2,
RCN1, RIOK3, RPS4Y1, SLC1A1, SLC4A4, SLC7A11, TMPRSS2, TXN, TXNRD1

Decreased expression (55):
- LAP3 (leucine aminopeptidase 3)
- S100A2 (S100 calcium binding protein A2)
- VCAM1 (vascular cell adhesion molecule 1)
- PIP (prolactin induced protein)
- ADH1B (alcohol dehydrogenase 1B (class I), beta polypeptide)
- IFITM1 (interferon induced transmembrane protein 1)
- PLK1 (polo like kinase 1)
- CXCL10 (C-X-C motif chemokine ligand 10)
- IFI44L (interferon induced protein 44 like)
- TKTL1 (transketolase like 1)
- AREG (amphiregulin)
- THBS2 (thrombospondin 2)
- KRT5 (keratin 5)
- TFAP2B (transcription factor AP-2 beta)
- KRT17 (keratin 17)
- SMARCA1 (SNF2 related chromatin remodeling ATPase 1)
- IFITM2 (interferon induced transmembrane protein 2)
- CXCL11 (C-X-C motif chemokine ligand 11)
- DEPTOR (DEP domain containing MTOR interacting protein)
- STOM (stomatin)
- SOX11 (SRY-box transcription factor 11)
- LAPTM4B (lysosomal protein transmembrane 4 beta)
- RSAD2 (radical S-adenosyl methionine domain containing 2)
- ID2 (inhibitor of DNA binding 2)
- IFIT1 (interferon induced protein with tetratricopeptide repeats 1)
- INSM1 (INSM transcriptional repressor 1)
- MAPKAPK3 (MAPK activated protein kinase 3)
- TOX3 (TOX high mobility group box family member 3)
- GNAS (GNAS complex locus)
- XIST (X inactive specific transcript)
- LPAR6 (lysophosphatidic acid receptor 6)
- CYP4B1 (cytochrome P450 family 4 subfamily B member 1)
- GUCY1A1 (guanylate cyclase 1 soluble subunit alpha 1)
- IFITM3 (interferon induced transmembrane protein 3)
- CXCL9 (C-X-C motif chemokine ligand 9)
- LAMP5 (lysosome associated membrane protein 5)
- SERPINF1 (serpin family F member 1)
- ISG15 (ISG15 ubiquitin like modifier)
- SCGB2A2 (secretoglobin family 2A member 2)
- DPYSL3 (dihydropyrimidinase like 3)
- KPNA2 (karyopherin subunit alpha 2)
- KRT14 (keratin 14)
- FRZB (frizzled related protein)
- INHBA (inhibin subunit beta A)
- GBP1 (guanylate binding protein 1)
- ASPN (asporin)
- CCNF (cyclin F)
- ACD (ACD shelterin complex subunit and telomerase recruitment factor)
- E2F2 (E2F transcription factor 2)
- VSNL1 (visinin like 1)
- IFI44 (interferon induced protein 44)
- SLPI (secretory leukocyte peptidase inhibitor)
- DKK3 (dickkopf Wnt signaling pathway inhibitor 3)
- SQLE (squalene epoxidase)
- RBP1 (retinol binding protein 1)
